Hereditary gingival fibromatosis C0399440 human GSE4250 sample 177
Homo sapiens, Enrichr library Disease Perturbations from GEO

Study: GSE4250
Set type: genes differentially expressed in disease samples or models against controls
Resource: http://www.ncbi.nlm.nih.gov/geo/

Up-regulated or higher (279):
AADACL2, ABCA12, ABLIM1, ADH7, AHR, AKR1B10, AKR1C1, AKR1C2, AKR1C3, ALDH2, ALDH3A1, ALOX12B, ANKRD35, APEX1, ARL5A, ARRDC4, ASPRV1, ASS1, ATP1B3, ATP5MC2, BAMBI, BPIFC, BTF3, BTG1, C12orf57,
C6orf15, CALML5, CAPNS2, CBR3, CCDC3, CDSN, CEBPB, COL17A1, COX6A1, COX6C, COX7A2, CREG1, CSRP2, CTNNBIP1, CXCL10, CXCL14, CXCL9, CYAT1, CYP1A1, CYP1B1, DAPL1, DBI, DCAF6, DDX1, DEFB4A,
DEGS1, DMKN, DSC1, DSG1, DSP, DUSP14, DYNLT3, EBPL, EEF1A1, EEF1G, EEF2, EIF3CL, EIF3E, EIF3F, EIF3G, EIF3L, ELOVL4, EPAS1, EPB41L4A-AS1, EPHX3, EPPK1, EXPH5, F3, FABP5, FAU,
FLG2, FOXQ1, FTL, GAPDH, GGH, GJA1, GLO1, GLRX, GNG5, GPNMB, GTF2IP1, H19, H2AZ1, HINT1, HK1, HLA-B, HLA-C, HLA-DPA1, HLA-DRA, HLA-DRB1, HLA-DRB3, HLA-DRB5, HLA-G, HMGB1, HMGN2,
HNRNPA1, HNRNPA1P10, HPGD, HSP90AA1, HSPA1A, HSPA1B, HTR3A, HUWE1, IGFBP3, IGKV1OR2-108, IGL, IGLL3P, IGLV1-36, IGLV2-11, IGLV2-23, IL20RB, IL36G, IL36RN, IMPA2, INAVA, ITM2A, JAG1, JCHAIN, KLK10, KLK11,
KLK12, KLK7, KRT1, KRT10, KRT14, KRT15, KRT16, KRT17, KRT2, KRT23, KRT24, KRT76, KRT80, KRTDAP, LAPTM4B, LCE3D, LDHA, LGALS7B, LOC652493, LORICRIN, LPAR6, LY6G6C, LYPD3, MAFB, MAGED1,
MIR1244-3, MT-CO1, MT-CO2, MT1HL1, MT1X, MT2A, MTCH1, MX1, MYCBP2, NACA, NBPF11, NBPF14, NBPF9, NCOA4, NDEL1, NME1-NME2, NMU, NOP53, NOTCH2NLA, NQO1, NSA2, NSG1, NT5C3A, ODC1, PFDN5,
PKP1, PNRC1, PPIA, PSORS1C2, PTGR1, PTTG1, PYCARD, RARS1, RPL10A, RPL12, RPL13, RPL13A, RPL13AP6, RPL15, RPL17, RPL18AP3, RPL19, RPL21, RPL22, RPL23, RPL23A, RPL24, RPL27, RPL29, RPL3,
RPL30, RPL31, RPL32, RPL34, RPL35, RPL35A, RPL36, RPL36A, RPL37A, RPL38, RPL4, RPL41, RPL5, RPL6, RPL7A, RPL9, RPLP0, RPLP0P6, RPLP1, RPLP2, RPS11, RPS12, RPS13, RPS14P3, RPS15,
RPS16, RPS17, RPS18, RPS19, RPS2, RPS20, RPS21, RPS23, RPS27A, RPS29, RPS3, RPS3A, RPS4X, RPS4Y1, RPS5, RPS6, RPS7, RPS9, RPSA, RPTN, RTRAF, S100A3, S100A7, SELENOK, SERPINB11,
SET, SGK1, SLC16A9, SLC25A5, SLC25A6, SLC39A6, SLURP1, SNHG6, SNRPD2, SOD1, SPRR2G, TFAP2A, TGFBI, TMEM165, TMEM45A, TRIM29, TUBA1A, TUBA1C, TUBA4A, TUBB, TUBB2A, TXNIP, UBA52, WFDC12, WFDC5,
WNT5A, YBX1, YWHAQ, ZFAS1

Down-regulated or lower (321):
A2M, ACTA1, ACTB, ACTG1, ACTR3, ADIRF, ADM, AGR2, ALDH1A3, ALOX12, ANKRD37, ANXA1, ANXA11, ANXA2, ANXA2P2, ANXA5, ANXA8, AP3S1, ARF4, ARF6, ARLN, ATP1B1, ATP5F1E, ATP5MK, ATP5PB,
ATP5PD, ATP5PF, ATP6V1D, AZGP1, BHLHE40, BLVRB, BPGM, BPIFB2, C12orf75, C6orf58, CALM1, CAPG, CAPN2, CAPNS1, CAST, CAV1, CD177, CD24, CD59, CD63, CD9, CD99, CDA, CEACAM6, CES2,
CFHR1, CFL1, CIAO2B, CKM, CKMT1A, CLCA2, CLCA4, CLDN17, CLDN7, CLIC3, CLU, CNFN, CNN3, COL15A1, COL1A1, COL1A2, COL4A1, COL4A2, COL6A3, COXFA4L3, CPNE3, CRABP2, CRCT1, CRELD2, CRIP1,
CRISP3, CRNN, CRYAB, CSTB, CTSB, CTSV, CXCL12, CYSRT1, DAD1, DHCR24, DHRS1, DMBT1, DNAJA1, DNAJB1, DNASE1L3, DSG3, DSTN, DUSP1, DUSP5, DYNLT1, ECM1, EGR1, EMP1, ENO1, EPCAM,
ERO1A, ETHE1, EVPL, FDCSP, FGFBP1, FGFR3, FHL1, FLG, FMO2, FOS, FTH1, FTH1P5, GBP6, GGCT, GGTA1P, GJB2, GLUL, GNAS, GPR15LG, GPRC5A, GPX3, GRN, GSTP1, H1-0, H2BC12,
H3P6, HBA1, HBB, HDAC1, HEBP2, HOPX, HSBP1, HSPA5, HSPA8, HTN1, IDH2, IER3, IFITM1, IFITM2, IFITM3, IGFBP4, IGFBP6, IGFBP7, IGFL1, IGHG2, IL1RN, ITM2B, IVL, JTB, JUNB,
KLK5, KLK6, KRT3, KRT4, KRT5, KRT6A, KRT6C, KRT78, LAPTM4A, LCN2, LGALS1, LGALS3, LGALS3BP, LOC100505937, LPO, LTA4H, LTF, LUM, LUZP6, LY6D, LYZ, MAL, MAL2, MALL, MB,
MFSD1, MGLL, MIF, MIR21, MMP12, MSMO1, MSN, MT-ATP6, MT-ND3, MT-ND4, MT1E, MUC5B, MUC7, MXD1, MXRA5, MYH2, MYL1, MYL12B, MYL2, NAA20, NAGK, NCKAP1, NDRG1, NDUFA1, NET1,
NFKBIZ, NHERF1, NIBAN2, NME7, NPTN, NR1D2, NUCB2, NXN, ODAM, OPHN1, OPRPN, OST4, P4HB, PABPC1, PABPC3, PARK7, PDLIM1, PDZK1IP1, PFN1, PGAM1, PIGR, PIP, PITX2, PLA2G2A, PLAT,
PLIN3, PPBP, PPCS, PPIC, PPL, PPP1CB, PRDX1, PRDX5, PRR4, PRSS27, PSME2, PTMAP5, RAB10, RAB25, RAB31, RAB5IF, RHCG, RHOD, RLIM, RNASEK, RND3, RPL22L1, RPL36AL, RPL39, RPS8,
RTL8C, S100A10, S100A11, S100A14, S100A16, S100A2, S100A6, SBSN, SCEL, SCGB3A1, SDC1, SDR16C5, SEC31A, SERPINA3, SERPINB1, SERPINB2, SERPINB3, SERPINB4, SERPINB5, SH3BGRL3, SLN, SLPI, SMR3B, SPARCL1, SPCS1,
SPINK5, SPINK7, SPRR1A, SPRR2B, SPRR2C, SPRR3, SQOR, SRP14, STATH, TACSTD2, TALDO1, TAX1BP3, TBCA, TCN1, TFF3, TGM1, TGM3, TIMP2, TJP1, TM4SF1, TM9SF2, TMA7, TMBIM6, TMPRSS11B, TMPRSS11D,
TMPRSS11E, TMSB10, TRIM16, TSPAN13, TSPO, TUBB6, TXN, TXNDC17, UAP1, UBC, UPP1, UQCRQ, VCAN, VDAC2, VSIG10L, VSNL1, YWHAG, YWHAZ, ZFP36, ZG16B, ZNF185
